Gene list: Qki Proficient Deficient Microglia GSE156118 1
Species: Mus musculus
Database: Enrichr library RNAseq Automatic GEO Signatures Mouse
Study: GSE156118
Set type: genes differentially expressed between conditions of a GEO RNA-seq study

Up-regulated or higher (250):
Rpl3, Ets2, Oas1g, Rpl23a, Rps11, Apold1, Fth1, Ppp1r15a, Btg1, Myc, Ifi211, Capn1, H2-Q4, Oas1a, Haao, Cxcl10, Rpl37a, Ifi204, Irf7, Rps6, H2-T10, Plekhg5, Lilrb4a, Bbc3, Cd300lf,
Ptgs2, Ifi30, Tbc1d8, Esr1, Hcar2, Bambi, Rps20, H2-D1, Gm10052, Csf2ra, Rps23, Nlrc5, Cd69, Axl, Xaf1, Gbp6, Rps27, Myo5a, Rps21, Il3ra, Gpr31b, Cdkn1a, Rpl28-ps1, Rps24, Eif4e3,
Ifit3, Stat2, Nup210, Milr1, Rtcb, Cd300ld3, Lgals3bp, Cybb, Eif3f, Ifi209, Cp, Haus8, Tmem176b, Tlr2, Dnaaf3, Akt3, Pim3, Cd72, Rpl18a, Pxdc1, Rpl39, Rpl18, Slc1a5, Spp1, Ifitm3,
Rps19, C3, Rpl27-ps3, Limd1, Rpl27a, Rps26, Tmsb10, Trim7, Ccl2, Ifit2, Rps16, Ier2, Bhlhe41, Cxcl16, Dgkz, Dennd2d, Scpep1, Zfp395, Gm10275, Gnptab, Pim1, Fau, Rpl35, Gpi1, Trex1,
Rps9, Rps15, Sh3bp4, Rpl37, Rpia, Cst7, Zbp1, Cd22, Anp32b, Gbp4, H2-Q6, Helz2, Oasl2, Rps25, Tk1, Tnni3, Rpl14, Slfn2, Septin9, Isg15, Bst2, Rpl17, Rpl8, Il15ra, Rack1,
Bcl2a1a, Ccl3, Itga4, Ezr, Rps15a, Adamts1, Rps5, Gvin3, Cdc42bpg, Nedd4l, Klrg2, Osm, Tpm4, H2-T22, Atp1a3, Tpst1, H2-K1, Oasl1, Tgtp2, Dusp2, Fzd8, Dhx58, Slc2a6, AI607873, Cebpb,
Herpud1, Rsad2, Rpl37rt, Gm11545, Apoe, Cd52, Myo9b, Dna2, Ptger4, Adap1, Tpt1-ps3, Irf2bp2, Ifit3b, Cyp4f18, Oas2, Stat1, Eef1b2, Nfxl1, Usp18, Amz1, Apaf1, Smim3, Aoah, Nr4a1, H2-Q5,
Ccrl2, Sdc3, Bcl2a1d, Tmem92, Rpl38, Rpl32, Rps13, Rpl29, Rps14, Sp100, Id2, Samd9l, Rpl13, Ifi213, Rps4x, Igfbp4, Sod1, Mx1, Il1b, Trib1, Trpv4, H2-Q7, Clec7a, Diaph1, Arhgap19,
Clec2d, Guf1, Hlx, Rps29, Ifi206, Cpq, Sema4a, Plk3, Rpl41, Rpl24, Rpsa, Stag3, Foxn2, AB124611, Atad2, Apobec3, Itgal, Pstpip1, Shtn1, Hps5, Vars1, Rftn1, Il2rg, Sgsh, Ccl12,
Pilra, Rilpl2, Rps8, Ccdc102a, Cyb5r3, Tnfsf8, Oas3, Ccdc86, Tap1, Rplp2, Syngr1, Gatm, Rps7, Rpl28, Ephx1, Cd44, Uba52rt, P2rx4, Rpl12, B4galnt1, Rps28, Tmem176a, Rpl23, Ctse, Mmp14

Down-regulated or lower (250):
Upk1b, Tom1l1, Clgn, Abcg1, Adgre4, Plxna4, Ppm1l, Cd276, Ephb3, Plpp1, Glis3, P2ry13, Itpripl1, Edem3, Golm2, Slc36a2, Angptl7, Bmp1, Ykt6, B4gat1, Frmd6, Mras, Ppcs, Stxbp5, Khdrbs3,
Eng, Plod1, Abcg2, Tmem44, Nhsl2, Hfe, Pde2a, Adtrp, Numb, Prkca, Mgll, Slc5a10, Sspn, Otulinl, Cnpy3, Klhdc8b, Mttp, Hnmt, Ache, Sparc, Abcb4, Thsd1, Fgf11, Lpcat3, Tmem263,
Rtn4rl1, Arhgef10l, Actn1, H2bc4, Agmo, Tirap, Prox2, Gm3002, Pecam1, Cib1, Gcn1, Gpd1, Ecscr, Cask, Gpr146, Rtn1, Col6a3, Dagla, Dipk1a, Prune2, Atmin, Tmem140, Slc44a2, Ncs1, Itgb3,
Tspan18, Myo6, Tnfaip8l2, Pcdhgb4, Gm10384, Mymk, Man1c1, Rab31, Havcr2, Eepd1, Rab34, Bin2, Klf3, Adgrg1, Med12l, Abcd3, Sema6d, Ppm1e, Gpr155, Apobec2, Sgce, Rprd1a, Gad1-ps, Arhgef25, Slamf1,
Slc46a1, Tmem71, Rasgrp4, Ap3m2, Ggcx, Ighd, Cmtm6, Csmd3, Tnfrsf21, Mdfi, Igf2bp2, Gp9, Kcnk13, Sema4b, Hmgcs1, Rab6b, Mical3, Siglece, Zfp696, Spart, Peg10, Efnb1, Ccl6, 2510009E07Rik, Clcn3,
Xrcc5, Kctd21, Pfas, Gm3667, Fam171a1, Gpr165, Camk2b, Scd2, Ccl9, Scamp5, Bbs9, Jam2, Bcl9l, Entpd1, Icos, Eeig2, Ccr5, Procr, Tmem144, 2900026A02Rik, Cass4, Npl, Zscan2, Itgav, Tbx19,
Ccr1l1, Arsg, Nrp2, Notch4, Tnfrsf17, Gpr34, 4833439L19Rik, Chst8, Adamtsl2, Add3, Nid2, Myo18b, Unc13b, Rasgrp3, Fktn, Scarb2, Fkbp7, Klrd1, Gclc, Plcg1, Smpdl3b, Maged2, Dpy19l3, Ccr3, Prkce,
Npc1, Slc24a3, Il6st, Samsn1, Fcrl1, Slc40a1, Slc35a5, Clstn1, Fzd4, Spag9, Slc2a5, Kcnj9, Nek6, Pcdhgb2, Srpk3, Selplg, Kcnd1, P2ry12, Necap2, Tuba1a, Abcc3, Pik3r5, Mamld1, Agpat3, Tppp,
Sec16b, Rnf180, Tspan4, Pacsin1, Adgre1, Cdk5r1, Fkbp14, Nhs, Qprt, Camk2n1, Slc39a12, Fscn1, Tmem204, Mtss1, Cyb5d2, Cx3cr1, Mmp28, Mmp15, Fez2, Fcrl2, Ccdc162, Bank1, Arvcf, Clec4a3, Msrb2,
B3galt5, Tlr6, Mlph, Sort1, S1pr1, Itgae, Adamts16, Hlf, Armc3, Arap2, Nav3, Sipa1l1, Arhgef40, Cdh23, Cdkn1c, Papss1, Rgs7bp, Peak1, Lrrc4, Igsf10, Styxl2, Csf1r, Rxfp1, Tmem100, Lmbrd1
